Organism: Mus musculus (genes given as human orthologs)
Source: ChEA3 benchmark signatures
Content: genes that go down after a single transcription factor is knocked out, knocked down or overexpressed (GEO study)

Genes (166):
RNASE1, TFF3, DCLK3, TBC1D30, GPR17, PSCA, TENT5A, SNORA16A, GREM2, ESM1, PLAT, KRTAP19-1, SIGLEC15, CDRT4, SNTG1, ANKRD61, CCL8, EMP2, A1BG, HSD17B6, CPZ, SAP25, CD19, TMEM45B, SNORA73B,
MPZ, RCVRN, MIGA1, CLDN15, PAX1, ACTL6B, FGG, OCLN, MYL1, ERMARD, PI15, ALB, MAFF, SMAD7, MIR216B, IRS2, RBP1, SNORA73A, FABP5, UCP3, SLC8B1, MEOX2, CATSPERZ, NAB2, IGFL3,
OLIG3, HEY2, GPX2, GSTP1, TMEM207, GVINP1, F11, CDKN2A, DACH1, KIR3DL1, RNA28S5, SCN1B, PCLO, SNORD104, ADGRF1, NXPH3, FZD8, SLC7A13, MIR346, ASPHD2, TMEM45A, LIFR, LMOD3, RASL11B, ZBTB48,
CRTAC1, KLHL29, LEPR, SMAD9, HRCT1, DBP, SLC30A2, CDH1, VPREB1, LRRTM3, BMF, SOCS2, SLITRK4, GPCPD1, DEF6, CHST3, GSN, CLDN24, OPRK1, SCARNA13, CRISPLD2, GRM8, ARRDC3, APH1B, CDH15,
APOA1, TICAM2, APOE, BCL6, GSX2, NR1I3, CYP2G1P, NIPAL1, SNORA3A, SEMA3C, RNF186, PELI3, GPR146, SNCG, WNT4, TMEM213, WEE1, CHST4, KCNA1, ENPP6, MYLK4, DOK3, RAPGEF4, KCNB1, UPP2,
CHRNA7, ADAM1B, NDUFS4, ACTN3, DSN1, SNORD33, CYB5R1, LRCOL1, AK4, RAB38, SLC39A4, SPRR4, RNF39, PER3, RBP7, MALL, FBXO21, TEX22, SNORD87, REEP1, GLI3, MYC, SRPX, MELTF, MAP2K6,
FTHL17, MIR323A, IGFBP2, STC2, SNORD15B, MEG3, CCL7, MPLKIP, RGS16, NDRG1, DERL3, SNORA52, IFNA13, MANEAL, PENK, WFDC13

Experiment: MYC MYC  VS WT MOUSE GSE55272 CREEDSID GENE 1817 DOWN
